Gene set: IFNA10
Species: Homo sapiens
Database: Harmonizome dataset LINCS L1000 CMAP CRISPR Knockout Consensus Signatures
Description: interferon, alpha 10. This gene encodes a protein that belongs to the type I interferon family of proteins, and is located in a cluster of alpha interferon genes on chromosome 9. Interferons are small regulatory molecules that function in cell signaling in response to viruses and other pathogens or tumor cells. This gene is intronless and the encoded protein is secreted. [provided by RefSeq, Aug 2013] (NCBI Entrez Gene Database, 3446)
Link: https://ncbi.nlm.nih.gov/gene/3446
Set type: gene perturbation
Association: gene-gene associations by differential expression of gene A following perturbation of gene B
Measurement: gene expression by L1000 assay

Increased expression (250):
SCGB2A2, DNAJA3, LSM5, KRT14, HSPB1, CXCL14, SLC39A14, MT1E, HSPA1A, IL32, CA2, MT1X, MT1G, TMEM45A, DSG1, CALML5, NUDT9, FKBP11, ASS1, CD36, AKAP8, CRYAB, NID1, BCHE, PLAAT3,
S100A10, TCTA, MT1H, APOD, GNAS, HSPB8, KRT1, SCGB1D2, IKZF1, AIM2, SERPINB2, TUBB2B, MT1F, SMPDL3A, FABP4, RGS16, PLK2, TENT5A, TUBB2A, HSPA6, IGF2BP3, CD55, CDC20, ADCY9, GOLGA8H,
AZGP1, PRDX2, MT1HL1, COQ8A, PI3, MT2A, SCUBE2, RABEP2, KLF11, ANK2, S100A7, ENPEP, ABAT, IRS2, ADAMTS5, ARHGAP29, ITPRID2, UGT2B4, TPP1, ABCA8, SPRR1B, L1CAM, GOLM1, RTN2, CD93,
IFI27, PLP1, AGTR1, CCNA2, PCK1, LUM, AFF1, RET, KLHL41, HAL, WARS1, CAV1, LYPD3, LORICRIN, MTUS1, CRABP1, TPD52, PODXL, TNFRSF10B, TMEM176B, KRT16, XIC, PKD1P1, MGRN1, COL15A1,
UBR4, HERC5, CCL5, ADGRL4, LYST, EDNRB, SLC16A1, NEFM, NAV2, ACSL1, ENO3, CMAHP, AFM, KRT2, CXCL10, COL5A2, CTSV, DIO1, TARP, DSC1, MKNK2, QPRT, ARNT2, RBM26, CAPN3,
RAPGEF2, MARCKS, CTSA, AHNAK, PCDH17, RGS5, C9, MAN2A1, THBD, NOTCH2NLA, XPO7, STOM, INHBE, GPRC5B, MPDZ, TSPAN7, PEG10, PNISR, COL6A2, EFNA1, CTH, FGFR1, GOLGA8A, COL3A1, DENND5A,
MMP2, GAB2, SFRP1, H2BC5, CDIPT, EEF1A2, MAP4K4, HSD17B6, SLC2A6, MCFD2, POLR3G, ACTA1, MYO1B, RNPS1, DST, SYCP2, PMEL, PDGFD, MAP3K7CL, FABP1, FRZB, MXI1, SLC39A6, FGF13, DCLK1,
FNBP1, GRB14, DPP4, HOMER3, CCL4, HMGCS1, CXCL11, SPRR2B, CD40, SELE, GBP1, ISCU, EXOSC10, NR4A2, BST2, COL6A1, AMOTL2, LCE2B, KDR, EGR1, CXCL9, PBLD, PTPRZ1, NAA60, TPTE,
ZNF512B, ELOB, ABCA12, NR5A2, RND3, SNX10, CDH5, DNAJB6, SULT2A1, SLC22A1, CADM1, BMP2, HSPA9, CHN2, CASK, NPIPA1, RAPGEF4, SERPINB4, PKP1, MORC2, ITGAV, PTTG1IP, PLXND1, ATP1B3, CYRIA,
NKG7, IRAK1, NDUFB4, MSX1, CDSN, SLC38A4, SERPINB7, DDX3X, SEC62, YTHDC1, MSN, CA4, RALB, ST3GAL6, PICALM, INSR, COL1A1, PACSIN2, MBL2, HBP1, RBPMS, PDHX, MLLT11, SLC18A1, MYH3

Decreased expression (250):
KRT19, SRC, LCN2, CD9, CYP4B1, SSBP2, LTBP1, CD52, SCGB1A1, ADO, AKR1C3, ELF3, RARRES1, CD48, ENC1, ICA1, CEMIP, FAM171A1, KRT13, ALDH3A1, MSMB, GPX2, BMP4, RRAGA, BHLHE41,
EYA2, WFDC2, FGFR3, NQO1, UPK1B, OLFM4, BPIFA1, MMP7, DHRS3, IL1R1, MYO5C, CRYM, GCA, TESC, LPAR1, RXYLT1, AKR1C2, STEAP1, QPCT, SOX9, SPINT2, GMDS, WNT5A, FCER1A, SLC44A4,
HS3ST1, ASRGL1, AUTS2, MAP7, MACROH2A2, MAP2K6, GTPBP8, EIF5A, TSPAN1, EPCAM, LGR5, ESRP1, NR2F1, CTSZ, HNRNPA0, FOXC1, PTK2, RAB25, ID1, FOXJ1, ALDH2, IGLL1, ABHD2, RSL24D1, PDP1,
SPON1, SPA17, CYP1B1, STAT3, MMP9, NEBL, ADORA2B, ST14, LSM1, KRAS, CRISP3, KRT7, RBM3, IKBKE, IDH2, LXN, GRHL2, RFK, TSPYL5, KDM5D, NME5, SPATS2, GSTO1, TSPO, EYA1,
MNAT1, PER2, CCR5, MYOC, DKK1, PCP4, MLF1, TCEAL9, SIM2, ACTN1, ITGAE, CD1C, BCL11A, SULF1, CETN2, BIRC5, PDZD8, AZIN1, PITX1, SPAG16, SLC15A2, ANGPT1, TMEM14B, CSTA, TXNDC9,
TMEM231, CDH11, DUSP2, ACTA2, SLC14A1, CRLF1, CEACAM5, GALNT12, LTBP2, SDHAF1, LRRC23, CHI3L1, LTA4H, ADD3, PTMS, SFRP4, RPA3, TCEAL1, ELN, BBLN, CAMP, LTF, NPAS2, EHF, ZSCAN18,
SELENOT, FABP6, RFC2, MAL, CLDN10, CTNNB1, AKR1C1, ITGA8, CD2, SERPINF1, COXFA4, BBOF1, UCHL1, DACH1, HMGB3, PAMR1, CDC42, POLE3, CFAP298, TMPRSS4, CA9, HP, MPO, SSBP3, BPI,
TMC6, RRS1, AGR2, BTF3P11, PLEKHF2, IFT27, EIF3I, C11orf16, FMO2, EFHC2, EPHB2, PDCD10, PLPP3, NTS, RNF43, FAM107A, ASH2L, MUC4, POLE2, BCL7B, RBBP4, DNAJC9, WSB2, SRPX2, ALDH3B1,
ATP5F1C, UBE2M, COPS7A, FBLN5, RIPK4, SDHAF3, CDK1, SKIC8, CYBA, ITGBL1, LTB, CMTM6, MYCL, ADSL, SYNGR2, FLOT2, TBC1D8, LBH, DPEP1, TMOD1, LGALS9, CASP2, TMEM168, DLGAP5, BCL2A1,
ACSL5, SPRY2, SORBS2, ZFAND1, CHIT1, PGC, RPP38, SPRR3, TFRC, ATP2C2, FXYD2, LITAF, SEMA3C, ALCAM, CYTH1, LAPTM5, CLDN4, SASH3, CAPZA2, ZC2HC1A, EIF1AY, AKIRIN1, NIP7, CA8, CD82
